# Chlorambucil-4.5 mg/kg in Corn Oil-Rat-Liver-3d

Organism: Rattus norvegicus
Source: Enrichr library DrugMatrix
Set type: genes differentially expressed in rat or human cells and tissues after a compound
Resource: https://ntp.niehs.nih.gov/drugmatrix/

Up-regulated or higher (246):
Mpc1, Creg1, Inhbe, Thada, Zfp354a, Insig2, Tfrc, Perp, Pmpca, Asic3, Serpina3c, Pyroxd2, Stard7, Uqcrh, Acaa2, Nfib, Banf1, Nlgn2, Ccdc126, Arf4, Ifngr1, Vmp1, Chmp5, Lamp2, Akr1d1,
Zc3h15-ps3, Cisd1, Glod5, Icam1, G6pc1, Pdia5, Hao2, Gk, Selenof, Xpo1, HSD3B, Cpt1a, Depp1, Mag, Adora1, Spon2, Psmc1, Smim14, Rida, Sert1, Atp6ap2, Gc, Ccl22, Pabir1, Clp1,
Rnase4, Ankrd13c, Nfe2l2, Pon2, Notch2, Slc10a1, Itih4, Gbe1, Herpud1, Med1, Slc25a33, Adhfe1, Serpina3n, Zfand6, Esd, Mrpl41, Egfr, Glyatl2, Papss1, Krcc1, Cpq, Gldc, Klf9, Magt1, Dapk1,
Stradb, Pck1, Nr1h4, Lypla2, Chpt1, Glul, Map2k5, Nrep, Enpp2, Pecr, Arl8b, Gda, C17h6orf62-ps1, C2, Hibadh, Usp2, Maob, Katnbl1, Cth, Fbxw5, Ube2b, Nnt, Cept1, Enc1, Dusp7,
Aadat, Kdm5b, Cyp2c6, Cyp3a18, Kcna2, Irf2bpl, Isca2, Timm8a1, Txnip, Dpyd, Hnrnpk, As3mt, Smad5, Cr1l, Tuba1b, Foxa3, Havcr1, Cltc, Selenoi, Timm21, Dusp2, Ghdc, Clpx, Lman1, Serpini2,
Cyp2c22, Pigr, Rbp1, Stt3b, Ctsh, Scn4a, Ubl3, Gstm1, Popdc2, Rbis, Tmt1a, Aadac, Tln2, Sult1a1, Ddx6, Faap24, Cxxc5, Akr7a3, Slc38a2, Ammecr1l, Capn15, Acat1, Slc25a30, Cyb5a, Adora3,
SULT1C1, Rps8, Alb, Fasn, Hacl1, Pah, Zfhx4, Asgr1, Mphosph8, Crot, Orm1, Galnt2, Pmvk, Hmgcs1, Shmt2, Aldh3a2, Cdc42, Cyp51, Tmem150a, Selenop, Sorbs2, Cul3, Ldhal1, Pacc1, Ddc,
Cyp2c11, Pcbp1, Abi1, Cd14, Fbxo9, HIAT1, Hp, Mmp2, Tacr1, Tgoln2, Vrk3, Ddx27, Cyp3a23-3a1, Ivns1abp, Vdac3, Auh, Trappc13, Asxl1, Ece1, Spp2, Chst10, Aldh6a1, Cdc50a, Diaph1, Trnt1,
Usp14, Atp5f1a, Itih3, Hadh, Cyp2a2, Sephs2, Pld2, Rrp7a, Tcp1, Vps51, Rps20, Cpne3, Mgat3, Rbm8a, Gsta2, Sars1, Cdo1, Fyttd1, Rdh10, Bkgd, Pcmtd2, Cyp1a2, Ugdh, Nptxr, Ddx24,
Churc1, Osbpl9, Slc38a4, LOC120102456, Hspg2, Hrg, Chordc1, Sorbs1, Dnmt1, Cxcl9, Baat, Mrps5, Ywhah, Ugp2, Fabp7, Rai14, Tmed7, Hmga2, Ppp4r3a, Fahd2a, Pgap6

Down-regulated or lower (354):
Abcb11, Abcb6, Abcc6, Abcf2, Abhd14b, Acaa1b, Acadl, Acads, Acly, Acox2, Acsl1, Acsl4, Acss2, Acta2, Acy1, Adam10, Adh1c, Adi1, Agpat2, Ahcy, Aif1, Akr1a1, Alad, Amacr, Anapc11,
Ang, Aox1, Apoa1, Apoa2, Apoa5, Apoc1, Apoe, Arf5, Arhgef3, Arl1, Aspg, Atf3, Atp5f1c, Atp5f1d, Atp5mc1, Atp5mc2, Atp5pb, Atp5po, Azgp1, Bag3, Bri3, Bsg, Btbd2, Btf3, Btg2,
C18h18orf32, C1qa, C1qb, C1qc, C4bpa, C4bpb, C9, Ca3, Calm2, Canx, Cavin3, Cbs, Ccdc80, Cd63, Cd74, Cdip1, Cebpa, CES5, Cfi, Clpp, Clu, Col4a1, Comt, Copb2, Cope,
Copz1, Copz2, Cox5a, Cox7b, Cp, Cpb2, Cpn1, Crat, Crb3, Csrp1, Ctdsp1, Ctss, Cuta, Cxcl12, Cyp2e1, Cyp4f6, Cyp7a1, Dctpp1, Dcxr, Ddhd1, Dgat2, Dhrs1, Dpys, Ebp, Eci3,
Eef1b2, Eef2, Ehhadh, Eif2s1, Eif3g, Eif4a1, Ephx1, Erp29, Etfb, Ethe1, F5, Fabp1, Fads1, Fads2, Fah, Fbp1, Fcgrt, Fcna, Fetub, Fgb, Fh, Fmo5, Fos, Ftcd, G0s2,
Gamt, Gchfr, Gckr, Gdf15, Gjb1, Gnmt, Gnpnat1, Grhpr, Grn, Gsap, Gsta3, Gstp1, Gstt3, Hacd2, Hal, Hdac1, Helz2, Hpn, Hsd17b2, Hsd17b6, Hspa5, Hspa8, Hspe1, Iah1, Icam2,
Ier2, Igfbp2, Immt, Jpt2, Jtb, Khk, Klkb1, Lamtor1, Lcat, Ldha, Lhpp, LOC120101643, LOC685548, Lsr, Macrod1, Manf, Masp2, Mat1a, Mcee, Mgmt, Micos10, Mif, Mpnd, Mpst, Mrfap1,
Mrpl15, Mrpl16, Mrpl17, Mrpl30, Mrps12, Mrps24, Mrps35, Mrps7, Msmo1, Msrb1, Mst1, Mtarc1, Mtarc2, Mtch2, Mvd, Mvk, Napa, Naxd, Naxe, Ndufa3, Ndufa5, Ndufb10, Ndufb11, Ndufb7, Ndufb8,
Ndufs7, Nedd8, Nit1, Nit2, Nme3, Npc2, Nr1h3, Nsdhl, Nsmaf, Ntmt1, Oaf, Osgin1, Oxa1l, P4hb, Papss2, Pccb, Pdia3, Pdia4, Pemt, Pgam1, Pgap2, Pgls, Phb2, Phlda3, Phpt1,
Pitpnb, Plaat3, Plbd2, Plg, Plin3, Plk2, Polg2, Pon1, Ppa1, Prdx1, Prdx2, Prlr, Prodh2, Prph, Psma5, Psmb10, Psmb3, Psmb7, Psmb9, Psmc2, Psmc4, Psmd2, Psmd5, Psme1, Psmg1,
Pts, Pttg1ip, Puf60, Pxmp2, Rab38, Rack1, Rarres2, Rdh11, Rexo2, RGD1561181, RGD1564906, RGD1565157, Rnaset2, Rnf139, Rpl10, Rpl10a, Rpl12, Rpl21, Rpl23, Rpl29, Rpl32, Rpl39, Rpl6, Rps10, Rps11,
Rps15, Rps17, Rps19, Rps3a, Rps6, Rpsa, RT1-Da, Rtcb, S100a16, Samm50, Sat2, Sc5d, Sdc2, Sdf2l1, Sdhb, Sec11a, Selenbp1, Selenow, Serpina11, Serpina3m, Serpind1, Serping1, Sgta, Shfl, Sigmar1,
Slc22a1, Slc22a18, Slc22a7, Slc25a25, Slc25a3, Slc27a2, Slc37a4, Slc39a8, Smpd1, Snrnp25, Sod1, Sparc, Srd5a1, Stac3, Stap2, Stard10, Stbd1, Stmn1, Sult1e1, Sult2a1, Sumo3, Swi5, Taldo1, Tbca, Thnsl2,
Tle5, Tmbim6, Tmem14c, Tmem205, Tmem53, Tmem97, Tnfrsf9, Tpcn1, Tpt1, Trap1, Trim28, Trir, Tsc22d1, Tst, Tubb4b, Txn1, Txndc15, Tyrobp, Ube2l6, Ubl4a, Unc5a, Unc93b1, Upb1, Urah, Urod,
Uso1, Vkorc1, Vtn, Wbp2
